Organism: Homo sapiens
Source: Harmonizome dataset Carcinogenome Chemical Perturbation Carcinogenicity Signatures
Set type: small molecule perturbation
Association: gene-small molecule perturbation associations by differential expression of gene following small molecule perturbation
Measurement: gene expression by L1000 assay

Increased expression (27):
BACE2, NOTCH1, STK10, ST3GAL5, MOK, NUDT9, CCL2, PPARG, GSTZ1, MCOLN1, STIMATE, CXCR4, MAP3K4, ABHD4, GPER1, VGLL4, WDR7, TBC1D31, KIF5C, RRS1, GNAI1, HPRT1, IKBKE, EVL, HYOU1,
GATA2, TIAM1

Decreased expression (29):
- CCNB2 (cyclin B2)
- MAPK13 (mitogen-activated protein kinase 13)
- CNDP2 (carnosine dipeptidase 2)
- ZNF586 (zinc finger protein 586)
- DNAJA3 (DnaJ heat shock protein family (Hsp40) member A3)
- DHRS7 (dehydrogenase/reductase 7)
- TRIB3 (tribbles pseudokinase 3)
- CDC20 (cell division cycle 20)
- MRPS2 (mitochondrial ribosomal protein S2)
- HACD3 (3-hydroxyacyl-CoA dehydratase 3)
- TARBP1 (tRNA guanosine 2 -O-methyltransferase TARBP1)
- ENOPH1 (enolase-phosphatase 1)
- ZMIZ1 (zinc finger MIZ-type containing 1)
- IARS2 (isoleucyl-tRNA synthetase 2, mitochondrial)
- LDHD (lactate dehydrogenase D)
- FGFR4 (fibroblast growth factor receptor 4)
- HMG20B (high mobility group 20B)
- EIF5 (eukaryotic translation initiation factor 5)
- FAIM (Fas apoptotic inhibitory molecule)
- HEATR1 (HEAT repeat containing 1)
- GNAS (GNAS complex locus)
- PRPF4 (pre-mRNA splicing tri-snRNP complex factor PRPF4)
- FBXL12 (F-box and leucine rich repeat protein 12)
- BIRC2 (baculoviral IAP repeat containing 2)
- WASHC4 (WASH complex subunit 4)
- ATP6V1D (ATPase H+ transporting V1 subunit D)
- OXA1L (OXA1L mitochondrial inner membrane insertase)
- FBP1 (fructose-bisphosphatase 1)
- CAB39 (calcium binding protein 39)

Gene set: CRCGN009_HEPG2_24H:O11
monochloroacetic acid 2.43 um perturbation at 24 h in HEPG2 (Carcinogenome)
